Gene list: GSE147876,GSE147877 2 V 8 ENZALUTAMIDE HUMAN
Species: Homo sapiens
Database: Enrichr library RummaGEO DrugPerturbations 2025
Study: GSE147876, GSE147877
Set type: genes differentially expressed after treatment with a drug or compound
Resource: https://rummageo.com/

Up-regulated or higher (484):
BCAT1, BLOC1S4, SPIN4, STXBP5L, GHDC, UXT, PRKAA2, KIF22, CHST10, GLDC, FAM131C, DUOX1, RPN2, KCNK1, SF3B4, MORF4L2, PRDX1, STEAP4, UGT2B15, PYCR2, FHIP1B, SLC1A1, GRIN2C, SLC35D1, FTSJ1,
COMMD6, ATAD3B, RNF103-CHMP3, ATP1A4, PGC, FBXO15, MEX3A, AMIGO1, MAGEA6, SLC1A4, CLDN7, SLC38A1, TCP1, MAGEA12, ITGA2, COPA, TACR1, EIPR1, RND3, SULT4A1, OCRL, MARK1, RPN1, NME2, CRAT,
RPS6KA2, UBB, SCAMP5, PDZD4, TBX20, HMGCS2, TSKU, PNMA3, SUPT7L, TUBE1, RAB33B, ORC3, GKN1, RPS12, DDX1, TNFAIP2, DNAJB4, AUP1, MICOS10, FUZ, SLC25A36, HSPH1, CHPT1, PDCD2, SALL2,
RPL22L1, PLAAT3, TXNDC12, IAH1, NUDT11, SPOCK1, LGALSL, GANAB, PSAT1, PRKAB2, SASH1, ERRFI1, APBB3, C1orf210, TSR2, DGUOK, KCMF1, AKR1A1, APH1A, SLC25A24, HRNR, TMED9, TMOD2, GPC4, LIFR,
DHFR, RUSC1, ZNF385B, KCNJ3, MEAF6, RTN4RL1, IVNS1ABP, CETN2, S100P, NREP, ZNF518B, SSR2, AKAP5, ZC4H2, SNX17, MUC1, LPL, BEX5, SOX6, PGK1, NRSN2, RHOB, GSTT2B, DKC1, ATP13A2,
CD99L2, ZDHHC9, DOCK8, TGM2, CLIC4, PIR, PCK2, MIS12, GABRA5, MTX1, PHF10, TFDP1, MYCBP2, ENTREP3, SUCLG1, KLF5, PORCN, FYN, MTHFD1L, ASPH, GDAP1, RPL15, RPS29, HDAC1, PRTFDC1,
LFNG, ZBED3, EIF2B4, ACOT4, EMC1, MTHFD2, PARK7, MAP3K21, MFSD6L, PCBP1, SLC1A5, UGDH, OAF, CEP43, KIAA0040, ELOVL4, MMP12, PGM1, PHC2, CBLN3, ATRAID, IQCB1, ERLEC1, PHF6, ELOVL2,
P2RX5, MATCAP2, FAM110B, JMJD4, THNSL2, MAP3K7, GDI1, RPIA, F8, MOCOS, DMAP1, RMND5A, ARAP3, IFT25, PTPN21, PYCR1, FBXO38, STMN1, MRGPRF, VIRMA, RNASEH1, UBE2E3, DUSP12, NMD3, SDC1,
GRIN2D, MAGEA10, GPR173, SLFN13, EIF2B3, PTGER4, NDUFA1, WNT5A, PHTF1, PCOLCE2, ASNS, RPL22, ERI3, USP11, NRDC, IFRD1, WDR54, FOXD4L5, ZNF703, GADD45G, GBA1, PLXDC2, MAT2A, TXN2, GABRE,
EPHA2, RNF103, LAGE3, UQCRH, EFNB2, NECTIN3, LRRC8D, DUSP9, ALDH2, TFF3, ZNF496, DDOST, BCAP31, MIPOL1, MCM7, HSD17B10, DNAJC6, ADIRF, BABAM2, HADHA, CCT3, PROCR, P3H3, LDLRAD3, TBC1D8,
UBL4A, MAGEA3, RPP25, UGT2B28, DYNC2I2, SLC36A1, FAU, STXBP5, FUCA2, PKIA, SLC39A1, POLR1A, SYT4, TTF2, LY6E, ILF2, VAT1, ACSL3, SAGE1, ZDHHC18, TEX264, RSRP1, FOXD4, ZG16B, IL13RA1,
GLUL, ZNG1A, PRDX5, OTULINL, NOL10, ARHGEF17, TMEM179, ZNG1E, ZNF232, EPB41L2, ANKRD29, STRN, RHOU, RSPO4, ADISSP, PRAME, TFF1, CHRDL1, BEX2, LIN7A, ITPRID2, TNFRSF10D, PDE6D, TP53INP2, PEG10,
DOK4, PAX1, CORO2A, RIMS1, TMEM201, SLC15A2, FRMPD3, MRTO4, GPA33, RTKN, CD70, RUNX1, ZBTB33, NDRG1, PLCB1, SEC61G, SLC25A21, SMARCA1, ST6GAL1, LGALS8, ERMARD, PPIH, REEP1, XPR1, NPC1,
UBE2Q2, YARS1, RNASEH2B, G6PC3, GPN1, MRPL18, SH3BGRL3, NLGN1, RAP1A, S100PBP, LDLRAD4, ITPR3, HAX1, WDR41, HDAC6, CITED2, LARS1, CEP85, TMED7-TICAM2, PARM1, ACAA2, CAP1, OCA2, PHF19, RIC3,
SGK1, CRIM1, TMPRSS4, RPS20, MYBPC1, IGFBP5, ZDHHC6, YRDC, MAGEA9B, ZNF185, RCOR2, EML1, LRP8, ATP6AP2, LAPTM4B, MEIS1, ILDR2, ADARB2, CDC20, B4GALNT1, GUCY1A2, DHX36, MYCBP, CT45A10, P4HA2,
PDIA6, SERPINH1, CDC6, HPSE, ABLIM1, SLC18B1, TMSB15C, KLF13, LOC102724023, SMOC2, SORD, DDIT4, TMEM164, SELENON, MAOA, SF3B6, NR4A1, KRTCAP3, TIMM17A, CDC42EP3, NCAPD3, SLPI, ACOD1, STK26, GCNT1,
IRS1, CKMT1A, KLHL1, TSPAN6, MCRIP1, NFASC, SCAMP3, TAFAZZIN, ALDH7A1, CCNQ, TSC22D1, ATP1B1, YBX2, DUSP4, ANKEF1, EDEM2, SLC5A6, SSX2IP, EMC9, PRAC1, TEX15, TSC22D3, ARMCX4, VAMP7, RNF181,
TGOLN2, LDLRAP1, SIVA1, TMTC1, SH3PXD2A, CKS1B, CGRRF1, ANP32E, PRAG1, C3orf70, PHLDB2, MAGED2, HPGD, TUBB4A, SLC39A14, MAGT1, TRIB2, EMD, TARBP1, CKMT1B, KHNYN, CDH19, TRIB3, RGL3, BAMBI,
CDK18, KCNH8, TEX261, CAPZB, HR, APBB1, GSTM3, TMEM214, SDR39U1, PSMA5, CLDND1, MSN, VPS26B, FKBP5, MRGBP, MAGEA1, RAB39B, CHST2, RER1, CTSL, HAUS4, IRF2BP2, PPIE, GPX8, ACTG1,
SSR4, ETNK2, MIIP, PIAS1, HEXA, MAFG, ST6GALNAC4, EYA4, EFTUD2

Down-regulated or lower (1457):
A2ML1, AARS2, AASS, ABAT, ABCB11, ABCF1, ACACA, ACAD10, ACADSB, ACKR3, ACLY, ACO2, ACOX1, ACP2, ACP3, ACSL1, ACSS1, ADA2, ADAM2, ADAM9, ADAMTS1, ADAMTS4, ADARB1, ADAT1, ADCY6,
ADGRG1, ADH6, ADRA2A, AEBP2, AFF1, AFF3, AFF4, AFG2A, AGFG2, AGMO, AGPAT3, AHNAK, AIDA, AIF1L, AKAP17A, AKAP3, AKAP8, AKT2, ALDH1A3, ALDH5A1, ALDH6A1, ALG1, ALOX15, ALPK1, ALS2CL,
AMACR, AMDHD2, ANAPC7, ANK3, ANKRD13A, ANKRD17, ANKRD44, ANKRD52, ANKRD54, ANLN, ANO7, AP1B1, AP1S1, AP1S3, AP2A1, APLP2, APOBEC3D, APOBEC3F, APOL2, APPL1, APPL2, AQP3, ARF3, ARF6, ARFGAP3,
ARFGEF1, ARG2, ARHGAP10, ARHGAP17, ARHGAP18, ARHGAP21, ARHGAP26, ARHGEF12, ARHGEF26, ARHGEF37, ARID2, ARIH1, ARLN, ARTN, ASMTL, ASPHD1, ASTN2, ASZ1, ATF5, ATF7IP, ATG2B, ATIC, ATOSA, ATP11B, ATP13A1,
ATP2C2, ATP5PF, ATP8A1, ATP8B1, ATP9B, ATXN1L, ATXN3, AUH, AUTS2, AZGP1, BAG2, BAHCC1, BAIAP2, BANK1, BARD1, BAZ2A, BBS7, BCHE, BCL2L13, BCL6, BCR, BDH1, BDP1, BHLHA15, BICD1,
BICD2, BICRAL, BLNK, BLOC1S6, BLTP1, BLTP3B, BMF, BMPR1B, BMPR2, BMS1, BPTF, BRD1, BRDT, BRF1, BROX, BRPF3, BRWD1, BTAF1, C12orf43, C1orf21, C2CD2, C2CD4C, C5orf24, C6orf132, C8orf82,
CA12, CAB39, CAB39L, CACNA1H, CACNB3, CADM1, CADM2, CALD1, CALM3, CAMK2B, CAMK2D, CAMKK2, CAND2, CAPNS1, CAPRIN1, CARHSP1, CASP8, CASTOR2, CBFA2T2, CBR1, CBR4, CBX6, CC2D2A, CCDC110, CCDC124,
CCDC134, CCDC43, CCDC47, CCDC6, CCDC78, CCDC83, CCDC85C, CCDC91, CCDC9B, CCND1, CCNF, CCNG2, CCNH, CCNI, CCZ1B, CD2AP, CDC5L, CDCP1, CDH26, CDK19, CDK2AP1, CDK5RAP2, CDK6, CDPF1, CELSR1,
CENPE, CENPU, CEP290, CEP70, CEP83, CEP89, CERK, CERS1, CERS4, CERS6, CERT1, CES2, CFAP263, CFAP54, CFAP97, CFDP1, CFLAR, CGN, CHD7, CHD9, CHDH, CHMP2B, CHORDC1, CIAO3, CILK1,
CINP, CIPC, CIRBP, CISD3, CKAP5, CKB, CLASP1, CLCN3, CLDN12, CLEC11A, CLEC16A, CLIP1, CLN8, CLNS1A, CLPB, CLSTN1, CMAS, CNKSR3, CNOT1, CNOT2, COASY, COBLL1, COG8, COL4A5, COL6A1,
COLEC12, COLGALT1, COQ4, COQ5, COQ7, COQ9, COX18, CPEB4, CPLANE1, CREBBP, CRIP2, CRYBG1, CS, CSNK1E, CSNK1G2, CSNK2B, CSTB, CTBP1, CTCF, CTNNA1, CTSB, CTSO, CUL4B, CXADR, CXCL10,
CXXC5, CYB5D1, CYP2U1, CYP39A1, DAAM1, DAPK3, DCAF16, DCAF6, DCTD, DCTN5, DDR1, DDX17, DDX19A, DDX3Y, DDX6, DDX60L, DEF6, DENND5B, DENR, DEPDC1, DESI2, DGCR2, DGKH, DGLUCY, DHCR24,
DHDDS, DHFR, DHRS2, DHRS7, DIMT1, DIP2A, DIP2B, DNAH3, DNAH8, DNAJA2, DNAJA3, DNAJC1, DNAJC13, DNAJC30, DNAJC4, DNASE1, DNASE2B, DOCK6, DOP1B, DOT1L, DPP4, DPP9, DRC9, DROSHA, DSG2,
DSPP, DST, DTX3L, DUSP16, DYNC1LI2, DYRK1A, DYRK1B, EARS2, EBAG9, ECPAS, ECSIT, EDC4, EEA1, EEF2K, EEF2KMT, EEIG1, EFNA5, EGF, EGFL8, EHHADH, EHMT1, EID1, EIF1AY, EIF4B, EIF4E,
EIF4E2, EIF4EBP2, EIF4G2, ELAVL1, ELF5, ELL, ELL2, ELMOD2, ELOVL5, ELOVL7, EME2, EMP2, ENDOD1, EPB41L4B, EPHA3, EPHA6, EPHX1, EPHX2, EPM2AIP1, EPN1, EPN3, EPPK1, EPS15L1, EPS8, EPS8L2,
ERBB3, ERBIN, ERC2, ERCC4, ERCC6L2, ERGIC1, ESCO1, ESRP1, ESRP2, ETFRF1, EXOC7, EXOSC6, EXPH5, FAHD1, FAM111A, FAM120A, FAM13A, FAM13B, FAM13C, FAM174B, FAM193A, FAM216A, FAM221A, FAM234A, FAM241A,
FAM32A, FAM50B, FAM53B, FAM53C, FAM8A1, FARP2, FARSA, FAT1, FBL, FBXL17, FBXL20, FBXW8, FEV, FGFR3, FGFRL1, FHIP1A, FIGN, FKBP11, FKBP15, FKBP4, FLCN, FLG2, FLNB, FNIP1, FOLH1,
FOXC1, FOXD1, FOXN3, FOXP1, FOXRED2, FRG1, FRMD4B, FRMPD2, FRY, FSBP, FTO, FYCO1, FZR1, GADD45GIP1, GAGE13, GALNT15, GAMT, GAPVD1, GARRE1, GAS2L3, GATA2, GATAD2A, GATB, GATC, GATD1,
GATD3, GCG, GCN1, GDF11, GFM2, GGCT, GGNBP2, GHR, GIMAP1, GIT2, GLI3, GLIS2, GLMP, GLTP, GLYATL1, GNA11, GNAQ, GNMT, GNPDA1, GOLGA3, GOLM2, GOT2, GPC6, GPD1L, GPD2,
GPNMB, GPR158, GPRIN2, GRAMD4, GRHL2, GSE1, GSG1, GSK3B, GSPT1, GSR, GSTCD, GTF2H2C, GTF3C1, GTPBP1, GTSE1, GUCD1, GUCY1A1, GUCY1B1, GULP1, H1-0, H1-2, H1-4, H2AC11, H2AC25, H2AC6,
H2AJ, H2AX, H2BC11, H2BC12, H2BC15, H2BC21, H2BC26, H2BC4, H2BC5, H3-7, H3C7, H4C15, HAGHL, HAPSTR1, HCN2, HDAC10, HDIP1, HECTD1, HECTD4, HELZ, HERC3, HEXIM1, HIP1R, HIVEP1, HLA-B,
HMG20B, HNRNPA1, HNRNPCL1, HNRNPM, HOGA1, HOMER2, HOOK3, HOXB13, HOXC6, HPS4, HSD17B12, HSD3B7, HSF4, IAPP, IDH1, IFI35, IFIH1, IFITM2, IGF1R, IL15, IL38, IL6ST, ILF3, ILRUN, INHBB,
INSIG1, INTS12, INTS13, IPO8, IQGAP1, IRGQ, ISG15, ISM1, ISYNA1, ITSN1, IVD, IYD, JAG2, JMJD1C, JMJD8, JMY, JPT1, JPT2, KANK2, KATNAL1, KBTBD11, KCND3, KCNMA1, KCNN2, KCTD10,
KCTD12, KCTD13, KCTD15, KCTD5, KDM4B, KDM5D, KHDC1, KIAA0232, KIAA0930, KIAA1328, KIAA1671, KIF20A, KIF21A, KIF5B, KIF5C, KIFC1, KLF6, KLF7, KLHL2, KLHL42, KMT5A, KMT5B, KNG1, L2HGDH, LACTB2,
LAMA4, LARGE2, LARP1B, LARP4B, LARP7, LARS2, LCOR, LDHB, LDHD, LDLR, LENG8, LENG9, LETM1, LGMN, LIMA1, LIMK2, LIPH, LITAF, LMAN1, LMBR1, LNX2, LOC112694756, LONP2, LONRF1, LONRF2,
LPCAT1, LPCAT3, LPP, LPXN, LRATD2, LRBA, LRCH3, LRP12, LRRC75B, LRRTM3, LRSAM1, LSM14A, LSM6, LTN1, LUC7L, LUZP1, LUZP2, LYRM7, MACROH2A1, MAFB, MALL, MAML3, MANBA, MAP1LC3B2, MAP3K13,
MAP3K5, MAP4K4, MAPK13, MAPKAPK3, MAPKAPK5, MARF1, MARK3, MARVELD1, MARVELD2, MARVELD3, MAU2, MBNL1, MBNL2, MBOAT7, MBTPS1, MCAT, MCCC1, MCF2L2, MCM3, MCM3AP, MCTP2, MCU, MCUR1, MDFIC, MDGA1,
MEA1, MED13L, MED16, MED29, METAP1D, METRN, METTL14, METTL8, MFSD12, MGRN1, MICA, MICALL2, MIDEAS, MIMS2, MINDY1, MIURF, MLEC, MLF2, MLLT1, MLXIP, MMAA, MMAB, MMACHC, MMP1, MMP16,
MNX1, MON2, MOV10, MPHOSPH6, MPHOSPH9, MPP7, MPV17L, MPZL2, MRPL30, MRPL43, MRPL44, MRPS27, MRPS35, MRPS5, MRPS9, MRTFB, MSI2, MSRB1, MTERF4, MTHFSD, MTMR2, MTMR3, MTR, MTRFR, MVD,
MYADM, MYCBP2, MYH13, MYH15, MYL6, MYL9, MYO10, MYO1B, MYO1E, MYO6, MZB1, N4BP1, NAA15, NAALADL2, NANS, NAPG, NAV3, NBEAL1, NBEAL2, NCAPD2, NCOA2, NCOA3, NCR3LG1, NDE1, NDRG3,
NDST1, NDUFS7, NDUFV3, NEDD4, NEDD4L, NEK1, NEK6, NETO1, NETO2, NF2, NFAT5, NFATC3, NFIB, NFKB1, NFS1, NIPSNAP1, NLGN4Y, NLRP2, NOAZFP, NOCT, NOL3, NOL7, NOSTRIN, NOTCH1, NOTCH3,
NPBWR1, NPEPPS, NPIPB13, NPIPB3, NPIPB5, NPNT, NR2F6, NRG3, NRIP1, NT5C2, NTAN1, NUDT4, NUDT8, NUP188, NUP62, NUP93, NUP98, NUSAP1, NUTF2, NVL, NXPH4, OAS3, OBP2A, OCLN, OGA,
OGFOD3, OMA1, OR14J1, OR4E2, OR4F17, OR56A4, OR5AS1, OR8H2, OSBP, OSBPL10, OSBPL8, OTUD6B, PACSIN2, PAG1, PAIP2, PALLD, PALS1, PAQR4, PARG, PARP10, PARP4, PAWR, PBLD, PCCA, PCDHB16,
PCDHGC3, PCGF3, PCMTD1, PCSK5, PDCD4, PDCD6IP, PDE10A, PDE9A, PDLIM5, PDP2, PDPK1, PDPR, PDS5A, PDS5B, PDXDC1, PDXK, PDZRN3, PEG3, PEX26, PFDN6, PFKL, PGAM5, PGAP6, PGPEP1, PGRMC2,
PHAX, PHETA1, PHF12, PHF3, PHKB, PHLDA3, PI4KA, PIAS2, PICALM, PIEZO1, PIK3C2A, PIK3CB, PIK3IP1, PIK3R3, PITPNB, PITPNM1, PITRM1, PKN1, PKP4, PLA2G12A, PLA2G4F, PLBD2, PLCB4, PLCD3, PLCH2,
PLCXD1, PLEK2, PLEKHA5, PLEKHH1, PLG, PLK1, PLK2, PLPP1, PLPP2, PLPP6, PM20D1, PMEPA1, PNPLA7, PNPO, POF1B, POLDIP3, POLE, POLH, POLR3B, POLR3E, POLR3H, POTEF, POTEI, PPFIA2, PPFIBP1,
PPIL2, PPM1H, PPM1K, PPP1R10, PPP1R12A, PPP1R12C, PPP1R14C, PPP2R2A, PPP2R5D, PPP3CA, PPP3CC, PPP6R1, PPP6R2, PPP6R3, PRDM15, PRDM4, PRG2, PRKAA1, PRKACB, PRKAR1A, PRKAR2A, PRKCI, PRKCSH, PRKD1, PRMT6,
PRNP, PROB1, PROSER3, PRP4K, PRPF31, PRR14L, PRR27, PRUNE2, PSD4, PSEN1, PSMD7, PSME3IP1, PTBP1, PTEN, PTGR1, PTK6, PTPN11, PTPN13, PTPRG, PTPRK, PTPRM, PTPRS, PTTG1IP, PURA, PVR,
PXDN, PYM1, PYROXD2, RAB18, RAB21, RAB26, RAB27B, RAB3D, RAB3GAP1, RAB5A, RAB5B, RAB6B, RAB6C, RAB8A, RABEP1, RALGPS2, RANBP1, RANBP2, RANBP3L, RANGAP1, RAP1B, RASEF, RASSF3, RBBP6, RBFOX2,
RBL2, RBM12, RBM15B, RBM19, RBM39, RBM4, RBM47, RC3H1, RCAN1, RCAN3, RCC1L, RDH11, RDH13, REEP3, REEP6, REPIN1, REPS2, REST, RETREG3, REX1BD, RFX5, RFX7, RGPD3, RGS2, RGS3,
RHNO1, RHOC, RHOT2, RIPK4, RLN2, RNF10, RNF225, RNFT2, ROBO1, RPH3AL, RPL14, RPL17-C18orf32, RPL27A, RPL28, RPL6, RPL7L1, RPS17, RPS4Y1, RPS6KC1, RREB1, RRM1, RRP1B, RSL1D1, RSPRY1, RTL10,
RTL6, RUFY2, RUNX2, RXYLT1, RYR2, S100A10, S1PR3, SACK1F, SAMD11, SAMD13, SAMD9, SARS2, SART3, SBNO1, SBNO2, SCAF11, SCAF4, SCAI, SCARB1, SCARB2, SCARF2, SCLT1, SDHA, SEC11C, SEC14L3,
SEC23IP, SEC24B, SEC24D, SECISBP2L, SEL1L3, SELENBP1, SEMA3C, SEPTIN11, SERBP1, SERPINB6, SESN3, SETD6, SETD7, SF3B3, SFMBT2, SFTPA2, SFXN3, SGMS1, SGMS2, SGSM3, SH2D4A, SH3D19, SHANK2, SHTN1, SIDT2,
SIM1, SKI, SKIC2, SLAIN1, SLC10A7, SLC11A2, SLC16A14, SLC19A1, SLC22A3, SLC25A16, SLC25A25, SLC25A4, SLC25A43, SLC25A45, SLC25A6, SLC26A1, SLC2A12, SLC30A4, SLC30A9, SLC35B2, SLC35F5, SLC37A1, SLC39A7, SLC39A8, SLC44A2,
SLC44A4, SLC61A1, SLC6A17, SLC6A4, SLC6A6, SLC7A5, SLC7A8, SLC9A2, SLC9A7, SMAD6, SMARCA2, SMARCA5, SMARCC1, SMARCD2, SMARCE1, SMCHD1, SMIM10L1, SMPD4, SNAP29, SNAPC3, SNN, SNRNP35, SNRPA1, SNTB2, SNUPN,
SNX1, SNX25, SNX30, SOD3, SON, SOWAHB, SOX8, SP100, SPATA31H1, SPATA6L, SPATS2, SPC24, SPECC1L, SPG7, SPIRE2, SPMAP2, SPON2, SPPL2B, SPRYD4, SQOR, SRGAP1, SRGAP2, SRPK2, SRSF9, SSBP3,
ST3GAL1, STAP2, STARD13, STAT2, STAT3, STAU1, STEAP2, STK11, STK24, STK38, STUB1, STX3, STYX, SUB1, SUCLG2, SUDS3, SUFU, SUGP2, SULT1C4, SUOX, SUSD4, SUSD5, SWAP70, SYAP1, SYMPK,
SYNE2, SYNJ1, SYNJ2BP, SYNRG, SYTL2, TAB3, TACC3, TADA2B, TANC1, TAOK1, TAOK3, TAPBP, TAPBPL, TARS3, TASOR, TBC1D14, TBC1D24, TBC1D30, TBC1D3I, TBC1D9, TBCD, TBCK, TBK1, TBL1XR1, TBL1Y,
TC2N, TCAF1, TCF12, TCF25, TCF7L1, TCF7L2, TDP2, TENM1, TENT4B, TERF2IP, TET2, TFDP2, TFPI, TFPT, THBS1, THOP1, THRB, THUMPD1, TIGAR, TJP1, TLE2, TLE3, TLK1, TM7SF2, TMA16,
TMC4, TMEFF2, TMEM120B, TMEM129, TMEM131L, TMEM134, TMEM184C, TMEM192, TMEM263, TMEM45B, TMOD1, TMPO, TMPRSS2, TMT1A, TNPO2, TNRC18, TNRC6A, TNRC6B, TNS2, TOLLIP, TOM1L2, TOP6BL, TOX4, TP53INP1, TPD52L1,
TPGS1, TPMT, TPX2, TRA2A, TRAPPC10, TRAPPC11, TRAPPC6B, TRIM14, TRIM25, TRIM26, TRIM27, TRIM36, TRIM38, TRIM49D2, TRIM56, TRIM68, TRIP12, TRMU, TRNT1, TRPM4, TRPM8, TRPS1, TRPV6, TRRAP, TRUB2,
TSPAN14, TSPYL1, TTC21B, TTC28, TTC3, TTC38, TTC6, TTC8, TTLL12, TTLL3, TTR, TUBB3, TWF1, TWIST1, TXN2, TXNIP, UAP1L1, UBA2, UBA7, UBAP1, UBE2E2, UBE2G2, UBE2I, UBE2L3, UBE2M,
UBE3B, UBN1, UBN2, UBR2, UBR3, UBR5, UBXN6, UFM1, UGT8, UNC5A, UNC5C, UNK, UQCRC2, UQCRFS1, UQCRHL, URB1, URI1, USO1, USP15, USP21, USP22, USP25, USP32, USP53, USP7,
USP8, USP9Y, UTP20, UTRN, UTY, VARS1, VASN, VCY1B, VDAC1, VDR, VEZT, VGLL4, VIPR2, VPS13B, VPS13C, VPS26C, VPS35, VPS35L, VPS37B, VPS41, VPS4A, VPS53, WASHC4, WDR12, WDR62,
WDR7, WDR72, WHAMM, WNK1, WSB2, WWP2, XPC, XPO6, YBEY, YTHDF3, YWHAG, YY1, ZBED1, ZBTB10, ZBTB21, ZC3H7A, ZC3H7B, ZC3HAV1, ZCRB1, ZDHHC11, ZDHHC3, ZDHHC7, ZFAND3, ZFC3H1, ZFHX3,
ZFP36L1, ZFY, ZFYVE16, ZFYVE21, ZKSCAN1, ZMIZ1, ZMYND11, ZNF100, ZNF107, ZNF146, ZNF175, ZNF207, ZNF217, ZNF229, ZNF253, ZNF254, ZNF260, ZNF274, ZNF276, ZNF28, ZNF316, ZNF317, ZNF318, ZNF320, ZNF324B,
ZNF33A, ZNF33B, ZNF429, ZNF43, ZNF441, ZNF445, ZNF462, ZNF471, ZNF480, ZNF506, ZNF511, ZNF512, ZNF518A, ZNF528, ZNF544, ZNF552, ZNF562, ZNF583, ZNF585B, ZNF586, ZNF587, ZNF587B, ZNF605, ZNF608, ZNF610,
ZNF616, ZNF652, ZNF66, ZNF664, ZNF675, ZNF677, ZNF70, ZNF708, ZNF714, ZNF718, ZNF724, ZNF726, ZNF730, ZNF737, ZNF738, ZNF746, ZNF75A, ZNF766, ZNF768, ZNF791, ZNF793, ZNF814, ZNF827, ZNF83, ZNF844,
ZNF85, ZNF875, ZNF880, ZNF91, ZP2, ZPLD1, ZSCAN5A
